Gene set: MGS901 Murine age6wk TA denervated v WT GSE4411
Species: Mus musculus
Database: Enrichr library SysMyo Muscle Gene Sets
Study: GSE4411
Set type: genes differentially expressed in disease samples or models against controls
Resource: http://sys-myo.rhcloud.com/

Up-regulated or higher (155):
2900026A02Rik, 5730419F03Rik, A930003A15Rik, Acot6, Acox2, Ahnak2, Aif1l, Ampd3, Ankrd1, Ankrd10, Anxa4, Anxa7, Apod, Arfgap3, Arhgef2, Arl6ip5, Asns, Atf3, Atp13a3, Atp6ap2, Atp6v1a, Baz1a, Bhlhb9, Blnk, Bop1,
Cct3, Cd68, Cd82, Cdkn1a, Chrna1, Chrnb1, Chrnd, Chrng, Cpne2, Cthrc1, Ctps1, Ctsl, Cxcl14, DUSP13, Eda2r, Enpp3, Faap20, Fbxo32, Fgf13, Gabarapl1, Gadd45a, Galns, Galnt7, Gdf5, Gdnf,
Gm13889, Gnl3, Gprc5b, Hdac4, Hgs, Hip1r, Hmox1, Hsp25-ps1, Hspb8, Hsph1, Htatip2, Igf2bp2, Impdh1, Jpt1, Junb, Jup, Kcnn3, Krt18, Krt8, Lincmd1, Fez1, Maged1, Marveld2, Mcm6, Me2,
Mknk2, Musk, Mvp, Mybph, Myf6, Myh3, Myl12a, Myod1, Myog, Napb, Ncam1, Nfkb2, Ninj1, Nipsnap3b, Myc, Nrcam, Nubp1, Olig1, Orm2, Panx1, Pdpn, Pgd, Pir, Plekhh1, Pln,
Ppp1r15a, Ppp1r27, Psat1, Psmd8, Ptgfrn, Pum3, Qsox1, Rap1gap2, Rgs2, Rhoc, Rnh1, Rpl13a, Rpl23, Rrad, Rras, Rras2, Rrm2, Runx1, S100a8, Scn5a, Scx, Serpinb6a, Spp1, Sh3d19, Sh3rf1,
Slc15a4, Slc25a24, Slc6a6, Snx7, Spg21, Sqstm1, Srxn1, Susd1, Tekt1, Tgif1, Tiam2, Timp1, Tmem140, Tnfrsf12a, Tnfrsf23, Lcp1, Traf2, Trim63, Trit1, Ttc9, Tubb2a, Tubb6, Ubxn4, Ugcg, Wdr46,
Wdr55, Zdbf2, Zfp318, Zfp593os, Zwint
